MCF7 RESVERATROL 100NM 24H
Homo sapiens, Enrichr library Sciplex Drug Perturbation Signatures 2025

Set type: genes differentially expressed after treatment with a drug or compound
Resource: https://jaspar.elixir.no/

Up-regulated or higher (499):
AARS1 ABCA12 ABCC3 ACOT7 ACTG1 ACYP2 ADAMTS17 ADARB1 AGR2 AHCYL1 ANAPC10 ANKRD28 ANKS1A ANO6 ANXA7 AP2M1 APBB2 APPBP2 ARF1 ARFGEF1 ARHGAP12 ARHGAP24 ARHGDIA ARID1A ARID2
ARID4B ARL8A ARPP19 ASAP2 ASCC1 ASF1B ASXL1 ATAD5 ATG7 ATN1 ATOX1 ATP5F1B ATP5IF1 ATP5MC2 ATP6V1D ATP9A ATRN ATXN1 ATXN7L1 BASP1 BAZ1A BCAS1 BCL2L1 BCL2L13 BICD1
BICRAL BMP7 BSG BUD23 CACNB2 CAMK2G CANT1 CAPN1 CAPZA2 CAPZB CASZ1 CBFB CC2D1A CCDC125 CCNI CCNY CCNYL1 CCT5 CDC27 CDC42SE2 CDK17 CDK8 CDYL2 CENPB CEP95
CERCAM CHCHD2 CHD8 CLDN7 CLIC4 CMSS1 COG5 COL5A1 COMMD1 COX5B COX7A2 CPNE3 CRAMP1 CRK CRY1 CSE1L CSNK1A1 CTBP2 CTNNA1 CTNNA3 CTNND2 CTSD CUX1 CYRIB DDB1
DDHD1 DDTL DDX24 DDX39B DDX56 DENND1A DHCR7 DHTKD1 DIAPH2 DIP2B DLG5 DMXL2 DNAJC5 DNM1L DOCK1 DPM1 DSTN DTD1 DTNA DYM DYNLL2 EDF1 EEF1A2 EEF2 EEF2K
EFTUD2 EID1 EIF3G EIF4E EIF4G1 EIF4G3 ELOF1 ELOVL1 ENO1 ENOSF1 ENOX2 ENTREP1 EP300 EPB41L2 EPB41L5 EPN1 EPS15 ERBIN ERGIC3 ERRFI1 ETFA EVI5 EXOC7 EXT1 EZH2
FAM168A FAR1 FARP1 FBXO34 FBXO9 FBXW8 FLAD1 FLNA FN3KRP FNBP4 FNDC3B FREM2 FUBP3 FUCA2 GABPB1 GAPDH GMDS GMPS GNAQ GNPDA1 GORASP2 GPATCH2 GPBP1L1 GPC6 GPRC5A
GRB2 GREB1L GRHL2 GRID1 GSE1 GSN GTF2I GTF2IRD1 H1-3 H2AZ1 H2AZ2 H3-3B HACL2 HADHB HERC4 HIBADH HLCS HNRNPL HOMER1 HOOK2 HRNR HS6ST1 HS6ST3 HSCB HSP90AA1
HSPA5 HSPB1 IDH3G IGFBP5 IMMP2L IREB2 ITFG1 JPT1 KAT6B KCNK15 KDM4B KIAA1671 KIF1B KLHL5 KMT2C KPNA4 KRT18 KRT19 KRT8 KRT80 LARP4 LDAH LDLRAD4 LGALS3 LIN9
LMAN2 LMNB2 LMX1B LOC112694756 LRIG2 LRRC1 LY6E MACF1 MAN2B1 MAP3K7 MAPK1 MAPKAP1 MAPKAPK5 MAVS MB21D2 MBD5 MCM7 MCRS1 MFSD12 MLPH MPP2 MRPL41 MRPS18B MRTFA MSI2
MTCL2 MTHFD1L MUC5B MYL12B MYL6 MYO9A MYOF N4BP2L2 N4BP3 NCKAP5 NCOA2 NCOA3 NCOR2 NDUFS8 NFATC2IP NGLY1 NIBAN2 NINL NOLC1 NOP53 NOP58 NOSIP NOTCH2 NOTCH3 NPDC1
NPEPPS NPM1 NQO1 NR2F6 NRCAM NT5C3A NUDCD1 NUP160 NVL ODF2 OSBPL10 PACS1 PAFAH1B1 PAPSS2 PBRM1 PBX1 PCMT1 PCNX1 PDCD7 PDE7A PDIA4 PDPR PFKP PHACTR2 PHB2
PHLDA2 PIAS1 PIGB PIK3CB PKD1 PKM PKN1 PLEKHA5 PLEKHA7 PLEKHH2 POLR1A POLR1B POTEF PPIG PPM1D PPM1G PPP1R13B PPP1R7 PPP2R5E PRC1 PRDX2 PREX1 PRICKLE2 PRKAA1 PRKAR1B
PRKCE PROSER2 PRRT3 PSEN1 PSMA5 PSMD12 PSMD2 PTPN12 PTPRA PTPRE PTPRG QRICH1 RAB11FIP3 RAB28 RABEP2 RABEPK RABL6 RAD51B RAP1A RBFOX2 RBM14-RBM4 RET RHOBTB3 RILPL1 RPL11
RPL18 RPL19 RPL23A RPL27A RPL28 RPL30 RPL31 RPL37A RPL38 RPL6 RPL7A RPLP0 RPLP1 RPS12 RPS14 RPS16 RPS17 RPS2 RPS21 RPS23 RPS27 RPS29 RPS3 RPS5 RPS6KB1
RPS7 RRBP1 RRM2 RUFY1 SCARB1 SCCPDH SEMA4B SEPTIN9 SERBP1 SFXN2 SH3GLB2 SHTN1 SIAH2 SIL1 SKIL SKP1 SLC12A2 SLC16A6 SLC16A7 SLC25A19 SLC25A29 SLC2A1 SLC38A2 SLC39A11 SLC7A1
SLC7A5 SLC9A7 SMAD3 SMC4 SMG5 SNX29 SOS2 SPG11 SPINT2 SPIRE1 SPRED2 SPTAN1 SPTBN1 SPTBN2 SREBF1 SRPK1 SRPK2 SRSF10 ST3GAL1 STAP2 STC2 SUMF2 SUPT6H SVIL SYT7
SYTL5 SZRD1 TAC4 TACC2 TAF2 TANC2 TAOK1 TASOR2 TATDN1 TBC1D9B TCF7L2 TEAD1 TENM3 TFF3 TFRC TGFB2 THADA THSD4 TIAM1 TMEM120B TMEM150C TMEM97 TMSB10 TMTC3 TMX2
TNRC18 TOM1L2 TOMM40 TPI1 TPT1 TRA2A TRAPPC1 TTC28 TTC39C TTF2 TTLL10 TUBA1A TUBA1B TUBB UBB UBE2E2 UBE2H UBE2I UBE2R2 UBL4A UBR5 UPF3B UQCC1 UQCRH USO1
USP53 VIRMA VMP1 VPS72 VWA8 WDR59 XIAP XPO6 XRCC5 YIPF4 YTHDF1 YWHAG YWHAZ YY1 ZBTB11 ZDHHC3 ZER1 ZFAND3 ZFAND6 ZFP36L1 ZFR ZNF710 ZNF786 ZSWIM8

Down-regulated or lower (498):
IRS1, ZNF292, INTS6, BTRC, ICE1, INPP4B, CCNT1, ARID4A, VHL, CA12, MBTD1, IQGAP1, SCD, ECPAS, TPM4, IFI27, SYMPK, TRIM33, CELSR2, SETDB1, COIL, G3BP2, LLGL2, KDELR1, SMIM14,
RC3H1, METTL2A, EXOC6B, LRP1B, EPRS1, SNRPD2, ZKSCAN1, SYNE2, CADM1, PMEPA1, SLC4A10, RTN3, ZNF644, MYO1D, TOR1AIP2, LPP, AFTPH, IBTK, PHLPP1, PLXDC2, ZNF217, HERC1, FNDC3A, GTF3C1, MYO6,
TMTC2, SRRM2, HIF1A, BTG1, FANCA, CSNK1G1, WDR26, ZMIZ1, MAST4, MAN1A1, FLNB, OSBPL2, VKORC1L1, MDM2, MAP3K3, ZNF148, HDAC8, ZNF83, DUSP16, SUPT16H, RBM15, CCDC170, TMED10, GUSB, DHRS7B,
ZBTB43, SRGAP1, NUCKS1, LARP7, TTF1, ANKRD27, CKAP2, MBTPS1, B4GALT1, POLD3, DPY19L4, R3HDM2, LRIF1, TUG1, ADCY9, CUL3, GEN1, SYT1, MECOM, SH3RF1, PIP5K1A, ZNF280D, HERC6, TOP2A, APOD,
AOPEP, ZNF675, HNRNPUL1, ANK3, ASPM, SF3B3, GFRA1, TBC1D12, CCDC186, KIAA1217, DYNC1LI2, RPTOR, EMP2, PFDN5, AGO2, IDH2, RGS12, DICER1, TRIP11, VAV3, LPGAT1, LDLR, RPS24, CENPF, DSPP,
ZNF652, ANKRD50, POLK, KMT5B, ZFHX3, HDGF, AGAP1, TJP1, ERC1, PREPL, DPH6, SMC1A, SON, CAND1, CEP78, AKAP13, RTN4, IVD, SET, CLASP2, TNPO3, NCAM2, SLC39A6, SMARCC2, IGF1R,
DCAF7, ALCAM, RPRD2, HNRNPC, DIP2C, HIPK1, DLG1, SREBF2, LRBA, VCP, MPHOSPH9, AREG, MYO1B, RASSF8, EPN2, SETX, DBI, ZNF718, TNRC6C, HM13, HS3ST3A1, WDR62, CYB561, GSK3B, NSUN2,
LASP1, NFAT5, PHF14, ADAM22, COX6C, DIAPH1, CDK19, SAMD1, CCNB1, SBK1, PTPRF, ATP2B1, RABGAP1, PATJ, BCAS3, NMD3, MUC16, PAPOLA, SOX4, DBF4, GLRA3, JTB, TBL1XR1, BRD3, TAF7,
RPS25, PACS2, NXNL2, ATP2B4, CNKSR3, AKAP1, TET2, USP32, CCSER1, BAG3, MTMR3, BRD4, HNRNPF, TPR, GID8, TGOLN2, PHF3, SDC4, PIGL, RFWD3, PRLR, LAMP1, RAB22A, SLC6A14, MACO1,
CREBBP, AFG2A, THOC2, ABHD2, TP53BP2, GSTCD, ABR, PRIM2, USP8, MGAT4A, SLC24A3, MTDH, FMN1, ANKFY1, MTMR14, KIF3B, ATXN7L3B, ULK2, PTK2, FHIT, LGALS3BP, CLOCK, GON4L, SMARCA2, PRR11,
RPL21, REV3L, PPA1, SLMAP, PLD3, PSMD6, ADAM10, THRB, AHNAK, UGDH, ZNF638, ALG3, IFI6, HACD3, CGGBP1, UPF1, CD9, ZC3H4, PRAG1, CD59, SBNO1, SLC38A1, LCOR, DCDC2, FBXO11,
ANKRD13D, RACK1, BPTF, HNRNPR, SAMD12, SLC44A2, EPCAM, EIF3A, PARP14, BRD2, GIGYF2, CDR2, UBE3A, BTBD7, ITPRID2, HERC2, BAZ2A, SIK2, RBM39, DNAJB6, PARD3B, PRPF38B, MKLN1, TPRA1, ARRDC4,
PLS1, GTF3A, HMGB1, SBF2, MAGI3, MGAT5, FAM120A, PBX3, XXYLT1, RPL15, ZNF277, KLHL28, FKBP5, EIF5B, AKAP9, BACE1, RSU1, CHD1, CARMIL1, MYH9, ISG15, PPP3CA, HUWE1, SPAG9, PSD3,
MESD, RIN2, FOXP1, ZNF37A, USP3, DYNC1H1, AGO4, LSM14A, RMND1, LURAP1L, TXNIP, NHSL1, SEMA3C, PAWR, SCUBE2, CYP1B1, RAB6A, PEBP1, AURKA, RPS8, RTF1, SLC2A10, HNRNPD, GALNT3, MYB,
DSCAM, DOCK9, ATRX, DENND1B, TTC3, CCDC47, UPF2, PEAK1, LAMP2, RNF139, NCOR1, IFITM3, PPP4R3A, WDHD1, NEMF, GNAI2, SLTM, SPTSSB, WDR1, VPS45, STAG2, RFX7, ICA1, HMCN1, ZNFX1,
MYO5A, ELP2, KIF14, RAB7A, SRRM1, BBX, BRIP1, ACTN4, DENND6A, RPS28, HNRNPA2B1, CNOT6, MED13, RALGPS2, SMYD3, EXD3, SENP5, C2CD3, AP1B1, CLTC, NCAPG2, PCBP3, RNF24, TRERF1, SUCO,
ZNF43, ST8SIA6, HIBCH, DCAF10, SRGAP2, THOC1, DSG2, OTUD7B, GAPVD1, DPYD, AK1, CPA6, GNA14, MALRD1, CERS6, ARHGAP11B, BRI3BP, SLC25A1, NHERF1, NAALADL2, SHMT1, RPL12, PDS5B, TRIM37, SF3B1,
NR2C2, GAN, GOLGA4, RPL13A, FGF12, EIF2AK2, SLC25A3, UBE2D3, CHLSN, NSD1, ZNF75D, OLA1, FBXO21, PKN2, ROCK1, WASL, GULP1, LARP1, LTAP1, NRIP1, ZC3HAV1, SULF2, BCAS4, GATAD1, ARHGAP35,
SPPL2A, ASH1L, SMCHD1, FTH1, ARPC2, RSF1, USP33, SCFD2, SHANK2, SRBD1, ASCC3, SLC7A2, PCYOX1, CRYBG1, GOLGB1, PKP4, LARGE1, NSMCE2, INSR, METTL15, GNGT1, PABPC1, PSMA3, STK38, COL4A5,
ERBB3, MEGF9, TAPBP, RTN4RL1, TNRC6B, TBC1D9, ATAD2B, TAF1D, LONP2, EIF2AK1, GALK2, MREG, PGRMC2, ATL2, MTG2, LMBR1, PIP4K2A, NPC2, UVRAG, EXOC4, GPR107, SDK1, SLAIN2
